Langerhans Preceding Onset Diabetes GSE143875 1
Mus musculus, Enrichr library RNAseq Automatic GEO Signatures Mouse

Study: GSE143875
Set type: genes differentially expressed between conditions of a GEO RNA-seq study

Up-regulated or higher (250):
2610524H06Rik, Acsf2, Acta2, Adam11, Adamts10, Adamts4, Alg5, Anln, Arhgef19, Arln, Arrdc4, Astn1, Atp5me, Atp5mf, Atp5mk, Atp5pf, Banf1, Bcat1, Bola2, C1qa, C1ql3, C1qtnf1, Carhsp1, Cartpt, Ccdc112,
Ccn2, Ccna2, Ccnb1, Cd44, Cdca3, Cdca7, Cenpe, Cenpf, Cep55, Chgb, Ckap2l, Cldn11, Cnbd2, Cndp2, Cnn1, Cnpy2, Col10a1, Col12a1, Col18a1, Col1a1, Col1a2, Col3a1, Col4a1, Col5a2, Col5a3,
Col6a1, Col6a2, Col6a3, Cox16, Cox6c, Cox7c, Coxfa4, Creld2, Crls1, Depdc1a, Derl3, Dlgap5, Dpm3, Dynll1, Ebp, Ect2, Eef1b2, Eln, Eny2, Ergic3, Espl1, Etfb, F13a1, Fam3c, Fbn1,
Fkbp11, Fkbp2, Fmc1, Gar1, Gast, Gins1, Gm10177, Gm12481, Gm13680, Gm14681, Gm15280, GM20390, Gm4149, Gm4332, Gm8730, Gm8797, Gm9625, Gp1bb, Gpc4, Gsto2, H2-Q6, Hacl2, Haus1, Hint1, Hmmr,
Hspe1, Htra2, Hunk, Ier3ip1, Igfbpl1, Igsf3, Ikbip, Iqgap3, Itga7, Kctd12, Kdelr3, Kif2c, Krtcap2, Lamtor2, Ldlrad3, Lmcd1, Mad2l1, Maged2, MARC2, Melk, Mki67, Mrpl54, Mrps14, mt-Atp8, Myh11,
Mylk, Myom1, Ncaph, Ndufa1, Ndufa2, Ndufa3, Ndufb3, Ngly1, Niban1, Nme2, Nog, Nucb2, Nudcd2, Nuf2, Nup210l, Olfm1, Olfml2a, Olfml2b, Or51e1, Pabpn1l, Pappa, Parm1, Pcdh18, Pde3a, Pde6a,
Pdyn, Pgd, Pi15, Plat, Pola1, Rpa2, Pomp, Pon2, Pon3, Postn, Ppib, Ppp1r14b, Prc1, Prom1, Prss23, Prss3, Psmb5, Psmb6, Psmb7, Pygm, Rap2a, Rapgef5, Rbp1, Reep5, Rgs5,
Rhox3a2, Rnf152, Romo1, Ros1, Rpl12, Rpl15-ps3, Rpl22l1, Rpl26, Rpl27-ps3, Rpl31-ps8, Rpl35a, Rpl36al, Rpl41, Rplp0, Rplp1, Rplp2, Rps18-ps5, Rps18-ps6, Rps21, Rps23-ps1, Rps27l, Rps28, Rps29, Ryr2, Sdf2,
Sdf4, Sec11a, Sec11c, Sem1, Sema3g, Serpina7, Serpinh1, Sil1, Slc39a11, Slc5a9, Slit3, Smim26, Snrpd2, Sprr1a, Srp9, Ssr4, Steap1, Stt3b, Sulf2, Tafa4, Tagln2, Tagln3, Tbc1d4, Tbcb, Timeless,
Tmbim4, Tmc6, Tmed3, Tmed6, Tmem160, Tmem176a, Tmem176b, Tmem208, Tmem37, Tmem43, Tnc, Tomm7, Top2a, Tpm1, Tpt1-ps3, Tpx2, Txn1, Txnip, Ubl5, Usp18, Vkorc1, Vmp1, Vstm2a, Wdr72, Zcchc12

Down-regulated or lower (250):
Mnmip1, Scaf8, Grin2c, Chd3, Vegfb, Fads1, Dok7, Inpp5e, Sap130, Zmym3, Prkcb, Tmem131l, Mapk15, Lmx1b, Fut1, Hrh3, Arhgef9, Sh3gl2, Camk1g, Ret, Flywch1, Ddhd2, St3gal3, Naa60, Mroh1,
Tbc1d5, Bbs1, Gad1, Dnaaf9, Zfp869, Ncoa7, Sgpl1, Mgrn1, Aig1, Ivd, Kpna2-ps, Kcnip3, Flrt1, Fabp3, Plekhg3, Osbp2, Pcyt1a, Blcap, Enpp5, Sin3a, Skap1, Scmh1, Mast1, Chrna4, Fbrs,
Klhdc8a, Slc8a2, Abitram, Sesn2, Ttll5, Gm18537, Rpgr, Gm20716, Fam151a, Mobp, Tmem25, Pskh1, Arhgap35, Cacnb3, Npas3, Morn4, Zranb1, Aatk, Erc2, Pgap6, Slc12a7, Wbp2, Asah1, Crtc2, Vps11,
Bcl9, Mta1, Rgs3, Gm6754, Pik3r2, Polr2a, Akr1c13, Tlcd3b, Pacs1, Tbc1d22a, Mpp3, Pdk2, Wwp2, Uvrag, Tom1, Slc29a4, Plekhg5, Mbd6, Dcaf12l1, Cplx3, Kremen1, Patz1, Mast3, Poc1b, Fbxo44,
Aldh4a1, Arl15, Slc25a23, Ncoa1, Zc3h7b, Fhip1b, Golga7b, Peli3, Nkiras2, Strbp, Meis2, Atp8b5, Nup210, Fnip2, Atp4a, Bnip3, Ctdp1, Ciart, Usp29, Tef, Slc16a9, Eeig1, Eif2ak1, Kdm4b, Tox3,
Mapk1ip1, Rph3al, Tmem151b, Celsr2, Zc3h14, Lrpprc, Faah, Cyp4f39, Tshz1, Cntfr, Agbl5, Rragc, Atn1, Patl1, Ncoa6, Rbmx, Nr1d2, Nr3c2, Gm4791, Cln6, Atp6v1d, Wdr49, Phf8, Spint1, Esyt1,
Ccdc92b, Paxip1, Nqo1, Xylb, Scamp2, Washc5, Cplx2, Creb3l1, Appl2, Aldoa, Dnal1, Plagl1, Ift140, Rai2, Grid2ip, Raver1, Grina, Eif4ebp2, Znfx1, Brd10, Mreg, Jade2, Rnf123, Phc1, Esm1,
Stau2, Atf5, Dennd4c, Itpkb, Ank2, Samd4b, Gm5266, Mcoln3, Clip3, Efr3a, Adora1, Gng7, Th, Ssbp3, Mecp2, Srebf1, Six4, Cant1, Akr1c19, GM43796, Vac14, Gnai2, Prdm1, Pparg, Jph3,
Cd300lg, Mllt10, Rnf157, Dusp28, Tsga10, Bahd1, R3hdm2, Fam117a, Mrpl3, Cpsf1, Cdc50b, Myo3a, Kat7, Zmiz2, Rcor2, Otub2, Rb1, Gtpbp1, Nphp1, Mtfp1, Kcnj12, Adi1, Rnf186, Gtf2i, Ubald1,
Cpm, Slc5a6, Btnl9, Lyve1, Arl8b, Decr2, Chmp4c, Grk5, Atrnl1, Grm4, Pdlim5, Spryd7, Prr12, Ankhd1, Clic5, Carmil3, Ogdhl, Trpm5, Vwa5b1, Slc6a8, Reep6, Ltbp2, Tor3a, Hspa2, Tmem94
